Set: GSE211151 1 V 0 PROGESTERONE HUMAN
Species: Homo sapiens
Database: Enrichr library RummaGEO DrugPerturbations 2025
Study: GSE211151
Set type: genes differentially expressed after treatment with a drug or compound
Resource: https://rummageo.com/

Up-regulated or higher (1506):
AAAS, AAMP, AARSD1, AASDHPPT, ABCA1, ABCB6, ABCD1, ABCD3, ABCE1, ABHD10, ACADM, ACBD7, ACLY, ACSL3, ACSM3, ACTL6A, ACTR1A, ACTR1B, ADAMTS6, ADGRE5, ADH5, ADPRHL1, ADPRS, ADSL, AFG3L2,
AGPAT5, AGTRAP, AHCY, AIMP1, AK2, AKAP6, AKR1A1, ALDH18A1, ALDH1B1, ALDH6A1, ALG2, ALG3, ALKBH3, ALPP, AMZ2, ANAPC1, ANAPC16, ANAPC5, ANAPC7, ANO1, ANP32A, ANP32E, ANXA1, ANXA2, ANXA5,
AP2M1, AP2S1, AP3M2, APEH, APH1A, APPBP2, APPL1, APRT, ARF1, ARFRP1, ARHGEF37, ARL5A, ARLN, ARMCX2, ARPC3, ARRDC4, ARTN, ASDURF, ASF1A, ASNS, ASPM, ASPRV1, ASS1, ATAD2, ATG3,
ATG5, ATMIN, ATP5F1A, ATP5F1B, ATP5F1C, ATP5IF1, ATP5MC1, ATP5MC2, ATP5MC3, ATP5ME, ATP5MF, ATP5MG, ATP5MJ, ATP5MK, ATP5PB, ATP5PD, ATP5PO, ATP6V1C1, ATPAF1, ATRAID, AURKA, AZIN1, AZIN2, B3GNT9, B4GALT2,
BABAM1, BAG1, BANF1, BBS10, BCAS2, BCCIP, BCKDHA, BCKDK, BEX3, BEX4, BFAR, BHLHA15, BIRC5, BIVM-ERCC5, BNIP3L, BOLA2-SMG1P6, BOLA3, BRCA2, BROX, BTF3L4, BTN3A3, BUB1, BUB1B, BUB3, BUD13,
BZW1, BZW2, C11orf24, C11orf58, C11orf71, C14orf119, C15orf61, C17orf58, C1GALT1C1, C1QBP, C2orf68, C5orf34, C6orf120, C6orf89, CABLES1, CALD1, CALM2, CAND1, CANX, CAP1, CAPN9, CAPNS1, CAPZA1, CAPZA2, CARD10,
CARS1, CASC3, CBR1, CBX3, CCDC137, CCDC146, CCDC25, CCDC71, CCDC8, CCNA1, CCNA2, CCNB1, CCNB2, CCNC, CCND1, CCNDBP1, CCNG1, CCNI, CCT2, CCT3, CCT4, CCT5, CCT6A, CCT7, CCT8,
CCZ1B, CD151, CD320, CD9, CDC23, CDC27, CDC37, CDC50B, CDC5L, CDC7, CDCA5, CDCA7L, CDK2AP1, CDK4, CDKN1B, CENPB, CENPL, CENPN, CENPU, CEP20, CEP44, CEP55, CES2, CFAP20, CFAP97,
CHCHD1, CHCHD2, CHCHD4, CHCHD7, CHD4, CHML, CHRNA9, CHUK, CHURC1, CIAO2A, CILP, CIRBP, CISD1, CISD2, CKS1B, CLIC1, CLK4, CLPX, CNBP, CNOT10, CNOT7, CNOT9, CNPY2, COA4, COA7,
COASY, COG2, COG4, COL12A1, COL1A2, COL26A1, COL3A1, COL4A1, COL6A1, COLEC11, COMMD3, COMMD6, COPB1, COPB2, COPG1, COPRS, COPS3, COPS5, COPS7A, COPZ1, COQ5, COQ7, COQ9, COX11, COX6A1,
COX6B1, COX6C, COX7A2, COX7A2L, COX7B, COX7C, COX8A, COXFA4, CPNE1, CPSF2, CPSF3, CPSF6, CPT2, CRCP, CREB3L4, CREG1, CRIP2, CRISPLD1, CS, CSDE1, CSE1L, CSKMT, CSNK1A1, CSNK2A2, CTNNA1,
CTNNAL1, CTNNB1, CTTN, CUEDC1, CUTA, CXorf38, CYB561D2, CYB5B, CYB5R1, CYP51A1, DARS1, DAZAP2, DBT, DCAF16, DCTPP1, DDAH1, DDAH2, DDB1, DDIT4, DDOST, DDRGK1, DDX17, DDX19B, DDX20, DDX23,
DDX49, DDX50, DDX52, DDX54, DDX55, DDX60, DEK, DEPDC1, DFFA, DGLUCY, DHFR, DHRS13, DHRS2, DHRS3, DHRS4, DHRS7B, DHX15, DHX16, DHX37, DHX8, DHX9, DIMT1, DIS3L, DLAT, DLGAP3,
DLGAP5, DMAC1, DNAAF2, DNAAF5, DNAJB12, DNAJC10, DNAJC19, DNM1L, DOK7, DPH5, DSN1, DTD1, DUSP28, DUT, DYNC1LI1, DYNLT2, DYRK4, DZIP3, EAPP, EARS2, EBNA1BP2, ECHS1, ECI2, ECT2, EEF1A1,
EEF1D, EEF1E1, EEF1G, EEF2, EEF2KMT, EGFL6, EGLN1, EHF, EHMT2, EI24, EID1, EIF1AX, EIF2A, EIF2B5, EIF2S1, EIF2S2, EIF3B, EIF3D, EIF3E, EIF3I, EIF3L, EIF3M, EIF4A1, EIF4B, EIF4E,
EIF4EBP1, EIF4G1, EIF4H, EIF5, EIF5AL1, EIF6, ELAC2, ELP3, ELP6, EMC8, EME1, ENO1, ENOPH1, ENTR1, ENY2, EPHA5, EPM2AIP1, EPRS1, ERGIC2, ERH, ERI3, ERLIN2, ERMAP, ESCO2, ESD,
ESYT1, ETAA1, ETF1, ETFA, ETFDH, ETV7, EXD3, EXOC1, EXOSC3, EXOSC7, EXOSC8, EXOSC9, EYA2, FAHD1, FAM156B, FAM162A, FAM168B, FAM50B, FAM76A, FANCG, FARSA, FASTK, FASTKD2, FAT2, FBXL17,
FBXL3, FBXO28, FDPS, FECH, FEN1, FIS1, FLAD1, FLII, FOCAD, FOXD1, FRG2, FSAF1, FSTL1, FSTL3, FSTL4, FTL, FTSJ3, FUOM, FYN, G3BP1, GADD45GIP1, GAPDH, GART, GATD1, GCNT1,
GCNT2, GCSH, GDI2, GEMIN2, GEMIN5, GET3, GFER, GFUS, GGCT, GGH, GHITM, GINS1, GINS3, GINS4, GIPC1, GLE1, GLIS3, GLO1, GLRX5, GMFB, GNAI2, GNL3, GNPAT, GNPDA1, GOLGA8B,
GOLIM4, GOLPH3, GPALPP1, GPBP1L1, GPC1, GPCPD1, GPD2, GPR61, GPT2, GPX1, GPX4, GPX8, GREB1, GRHPR, GRID1, GRM1, GRPEL1, GRSF1, GSTP1, GSTT2, GSTZ1, GTF2H2C, GTF2H3, GTF3C2, GTF3C5,
GTPBP10, GTPBP4, H1-0, H1-2, H1-4, H2AC11, H2AC21, H2AC25, H2AC4, H2AC6, H2AC7, H2AZ1, H2BC11, H2BC17, H2BC18, H2BC4, H2BC5, H3C7, H4C15, HACD3, HADHB, HAUS6, HAX1, HDAC2, HDDC3,
HDGF, HDGFL2, HDLBP, HES2, HEXD, HGH1, HID1, HIGD1A, HILPDA, HINT1, HINT2, HLTF, HMGA1, HMGB1, HMGB3, HMGCL, HMGCR, HMGCS1, HMGN1, HMGN2, HMGN4, HMMR, HNRNPC, HNRNPDL, HNRNPF,
HNRNPH2, HNRNPL, HNRNPU, HOXA10, HPS3, HSBP1, HSD17B7, HSF1, HSP90AB1, HSPA4, HSPA9, HSPD1, HSPE1, HTATIP2, HYAL3, IARS1, IARS2, IBTK, ICMT, IDH1, IFIT1, IFIT2, IFRD2, IFT70A, IGFBP3,
IGFBP5, IKBIP, IL1R2, ILF2, IMMT, IMP4, IMPDH2, INHBE, INO80E, INPP5B, INSIG1, INTS10, IP6K2, IPO4, IPO5, IPO7, IQGAP2, ISCA2, ITGA6, ITGB1, JAGN1, JKAMP, JMJD4, JPT1, JPT2,
JTB, KANSL2, KARS1, KAT14, KCNJ5, KDM1A, KDM5C, KEAP1, KGD4, KIAA1143, KIAA2013, KIF11, KIF15, KIF20A, KIF22, KLHDC3, KLHL14, KLLN, KNSTRN, KRT23, KXD1, LACTB, LACTB2, LAMB3, LAP3,
LARP7, LARS1, LCMT2, LDB2, LDHA, LDHB, LDLR, LETMD1, LGALS1, LIN9, LIPG, LLPH, LOC102724560, LOC112694756, LONP1, LRATD2, LRIF1, LRIG1, LRPPRC, LRR1, LRRC47, LRRC4C, LRRC59, LRRC8D, LSM1,
LSM3, LSM4, LSM5, LTA4H, LTAP1, LUC7L3, LUM, LYPLA1, M6PR, MACC1, MACO1, MAD2L1, MAF1, MAGED2, MAGEF1, MAL2, MAP4K3, MAPK6, MARCKS, MARS1, MARVELD2, MATR3, MCCC2, MCM3, MCM4,
MCM5, MCM7, MCM8, MCMBP, MCRS1, MDH1, MEA1, MECOM, MED12, METAP1, METAP1D, METAP2, METTL2B, METTL3, METTL5, METTL8, MFN1, MFSD8, MGME1, MGST2, MICOS10-NBL1, MICU2, MID1IP1, MMACHC, MMADHC,
MOB4, MOGAT1, MORF4L2, MPST, MPZL2, MRFAP1, MRFAP1L1, MRI1, MRM2, MRPL13, MRPL16, MRPL20, MRPL24, MRPL3, MRPL30, MRPL35, MRPL37, MRPL38, MRPL4, MRPL42, MRPL46, MRPL49, MRPL50, MRPL51, MRPL52,
MRPL54, MRPL9, MRPS14, MRPS15, MRPS16, MRPS17, MRPS18B, MRPS21, MRPS23, MRPS24, MRPS27, MRPS30, MRPS33, MRPS34, MRPS35, MRPS7, MRPS9, MRTO4, MSMO1, MSRB1, MSTO1, MTARC1, MTCH1, MTCH2, MTDH,
MTFP1, MTG2, MTIF2, MTMR6, MTREX, MTTP, MVD, MYBBP1A, MYDGF, MYEOV, MYL12B, MYL6, MYL9, NAA38, NAA50, NACA, NADK2, NADSYN1, NAE1, NAP1L3, NARS1, NASP, NAT9, NCALD, NCAPD2,
NCAPG, NCBP2, NCBP2AS2, NCKAP5, NCOA4, NDC1, NDUFA11, NDUFA2, NDUFA5, NDUFA6, NDUFA9, NDUFAB1, NDUFAF4, NDUFAF8, NDUFB1, NDUFB10, NDUFB3, NDUFB4, NDUFB5, NDUFB6, NDUFB7, NDUFB8, NDUFC1, NDUFS1, NDUFS5,
NDUFV1, NDUFV2, NEDD9, NELFE, NFU1, NGRN, NHERF1, NHP2, NIFK, NIPSNAP1, NIPSNAP3A, NIT1, NKAPD1, NLN, NLRP4, NME1, NME2, NMRAL1, NOC2L, NOC3L, NOL12, NOL6, NOL9, NONO, NOP56,
NOSIP, NPIPA8, NPM1, NPM3, NPRL2, NPRL3, NR2F6, NRIP1, NRTN, NSA2, NSMCE1, NT5C, NTS, NUDT1, NUDT12, NUDT15, NUDT2, NUF2, NUP107, NUP133, NUP155, NUP205, NUP37, NUP43, NUP54,
NUP93, NUSAP1, NUTF2, OARD1, OAT, OAZ1, ODF2, OGDH, OGFOD1, OLFM1, OLFML3, ORC5, ORMDL2, OSGEPL1, OST4, OSTC, OXLD1, P4HA1, PA2G4, PAFAH1B2, PAGR1, PAICS, PAIP1, PANK3, PARK7,
PBK, PCBD1, PCCB, PCDH9, PCDHGB4, PCNA, PDCD2, PDCD6IP, PDE7B, PDGFB, PDHA1, PDHB, PDHX, PDIA6, PDPK1, PDZD11, PEBP1, PEDS1, PELO, PELP1, PES1, PEX19, PEX3, PEX6, PFAS,
PFDN5, PFKL, PFKP, PFN1, PGAM4, PGAM5, PGK1, PGM1, PGP, PGR, PGRMC1, PHB1, PHB2, PHF7, PHGDH, PI15, PI4K2B, PIGC, PIGK, PIGP, PIH1D1, PIH1D2, PINK1, PINX1, PITRM1,
PKM, PKP3, PLA2G4A, PLBD1, PLEKHG1, PLEKHJ1, PLIN3, PLIN4, PLRG1, PLS3, PMF1-BGLAP, PMPCB, PNO1, PNPLA3, PNPO, PNPT1, PNRC2, POLD2, POLE2, POLE3, POLR1B, POLR1D, POLR2B, POLR2E, POLR2K,
POMP, PON2, PPA1, PPAN-P2RY11, PPCS, PPIA, PPIL1, PPM1A, PPM1G, PPP1CA, PPP1CB, PPP1R14B, PPP1R2, PPP2R5C, PPP4C, PPP6C, PPP6R3, PRAME, PRC1, PRDX1, PRDX3, PRDX4, PRDX5, PRELID3B, PRIM1,
PRKAG1, PRKCI, PRKCSH, PRMT1, PRMT2, PRMT6, PRORP, PRPF40A, PRPSAP2, PRR11, PRR13, PRR5L, PRSS23, PSAT1, PSMA1, PSMA2, PSMA5, PSMA6, PSMA7, PSMB1, PSMB10, PSMB3, PSMB4, PSMB5, PSMB6,
PSMC3, PSMC6, PSMD10, PSMD14, PSMD3, PSMD6, PSMD8, PSME3IP1, PSMG3, PSPC1, PSRC1, PTCD3, PTER, PTMA, PTMS, PTPMT1, PTPRA, PTTG1, PTTG1IP, PUS7L, PWP1, PWP2, PYCR1, PYCR3, PYROXD1,
QARS1, QSOX1, R3HCC1, RAB11FIP4, RAB1B, RAB2A, RAB32, RAB33B, RAB35, RAB3GAP1, RACGAP1, RACK1, RAD21, RAD23B, RAD51AP1, RAI1, RAN, RANBP1, RANBP2, RANGAP1, RAP1GDS1, RARS1, RBBP8, RBBP9, RBL1,
RBM12, RBM8A, RBMX, RBMX2, RBX1, RCC1, RCC1L, RCC2, RCCD1, RCHY1, RDH11, RECQL, RELN, REPIN1, RER1, RETREG1, RETREG2, REXO5, RFC3, RFK, RFX5, RHEX, RHNO1, RHOBTB1, RHOC,
RHOU, RIC8A, RMND5A, RMP64, RNASEH1, RNASEH2A, RNF103-CHMP3, RNF114, RNF126, RNF139, RNF4, RPL10A, RPL11, RPL12, RPL13A, RPL14, RPL15, RPL17-C18orf32, RPL18, RPL18A, RPL19, RPL21, RPL22, RPL22L1, RPL23A,
RPL26, RPL27, RPL29, RPL30, RPL31, RPL32, RPL35, RPL35A, RPL37A, RPL39, RPL39L, RPL4, RPL41, RPL6, RPL7, RPL7A, RPL7L1, RPL8, RPLP0, RPLP2, RPN1, RPN2, RPP25L, RPS10, RPS11,
RPS12, RPS13, RPS14, RPS15, RPS15A, RPS17, RPS18, RPS2, RPS20, RPS23, RPS24, RPS25, RPS26, RPS27, RPS27A, RPS28, RPS29, RPS3, RPS3A, RPS4X, RPS5, RPS6, RPS7, RPS8, RPSA,
RRBP1, RRM1, RRP1B, RRP36, RRP7A, RSAD1, RSL1D1, RTKN, RTL8B, RTL8C, RTN4, RUVBL1, RUVBL2, RWDD2B, RYR2, S100A11, S100A2, S100A6, SAC3D1, SAE1, SAP18, SAPCD2, SARAF, SARS1, SCD5,
SCOC, SDHA, SDHAF1, SDHAF3, SDHB, SDHD, SEC11A, SEC61B, SEC61G, SELENOH, SELENOT, SELENOW, SEMA3B, SENP3, SEPTIN9, SERF2, SERP1, SERPINH1, SET, SETDB1, SF3B1, SF3B2, SF3B6, SFR1, SH3D19,
SH3GL1, SHLD2, SHMT2, SIX1, SIX4, SKA2, SKA3, SKIC8, SLC16A1, SLC19A1, SLC25A1, SLC25A10, SLC25A11, SLC25A13, SLC25A15, SLC25A21, SLC25A24, SLC25A3, SLC25A5, SLC2A1, SLC30A9, SLC35A5, SLC39A10, SLC6A6, SLC7A5,
SLC9A9, SLCO5A1, SLIRP, SLPI, SLX1B, SMAD6, SMARCAD1, SMARCE1, SMIM10L1, SMIM12, SMIM15, SMIM30, SND1, SNRPA, SNRPC, SNRPD2, SNRPD3, SNRPN, SNX17, SNX5, SNX6, SOAT1, SOAT2, SOD1, SORD,
SOX5, SPACA6, SPAG7, SPATA20, SPC24, SPCS1, SPDEF, SPDL1, SPOUT1, SPPL2A, SRBD1, SRD5A3, SREBF1, SRI, SRP54, SRP9, SRSF1, SRSF2, SSR2, SSR3, SSRP1, ST13, ST20-MTHFS, STARD7, STC2,
STIP1, STK11, STK16, STX18, SUB1, SUCLG2, SUMO2, SUPT4H1, SUPT5H, SUSD4, SYK, SYNE3, TADA2A, TAF7, TAF9, TAGLN, TAGLN2, TALDO1, TARBP2, TARS1, TARS2, TATDN1, TBCB, TBL1XR1, TCP1,
TCTA, TDG, TFAM, TFAP4, TFRC, TGFA, THAP4, THNSL1, THRAP3, TIMCC, TIMM10, TIMM23, TIMM50, TIMM8B, TIPRL, TK1, TKT, TM9SF2, TMA7, TMEM115, TMEM125, TMEM126B, TMEM129, TMEM147, TMEM14C,
TMEM164, TMEM167A, TMEM177, TMEM178A, TMEM183A, TMEM203, TMEM218, TMEM223, TMEM60, TMSB4X, TMT1B, TMX2, TNIP1, TNNC1, TNNI3, TOMM22, TOMM34, TOMM6, TOP2B, TOPBP1, TP53AIP1, TP53RK, TPI1, TPK1, TPM3,
TPMT, TPX2, TRAP1, TRAPPC11, TRAPPC2L, TRAPPC3, TRAPPC4, TRIM2, TRIM24, TRIM27, TRIM28, TRIM65, TRIP13, TRIR, TRIT1, TRMT10A, TRMT10C, TRMT112, TRMT13, TRMT6, TRUB1, TRUB2, TSFM, TSG101, TTF2,
TTK, TUBA1A, TUBA1B, TUBA1C, TUBB, TUBB2B, TUBB4B, TUBB6, TUFM, TWF1, TXN2, TXNDC17, TXNDC5, TXNIP, TXNL4A, TYW3, U2SURP, UBA52, UBA6, UBB, UBE2D2, UBE2J1, UBE2L3, UBE2Q1, UBE2Q2,
UBE2T, UBL4A, UBL7, UBXN1, UCK1, UEVLD, UFL1, UFSP2, UNC79, UQCC3, UQCRB, UQCRC1, UQCRC2, UQCRFS1, UQCRH, UQCRQ, URB1, URM1, UROD, USO1, USP1, USP21, USP5, USP6NL, VAPA,
VAT1, VAV1, VAV3, VBP1, VCX, VDAC1, VDAC2, VDAC3, VEGFA, VIM, VMA21, VPS35, VPS45, VPS51, VTA1, WBP2, WDR11, WDR33, WDR43, WDR45B, WDR46, WDR6, WDR72, WLS, WNT7A,
WRAP53, WSB1, XPNPEP1, XPO1, XRCC4, XRCC5, XRCC6, XRN2, XTBD1, YBX1, YDJC, YEATS4, YES1, YIPF2, YIPF3, YKT6, YME1L1, YWHAQ, ZBED11, ZBED8, ZBTB24, ZC3H11A, ZC3H15, ZCCHC10, ZCCHC17,
ZCRB1, ZDHHC7, ZFAND1, ZFAND2A, ZFP62, ZFPL1, ZFR, ZMAT2, ZNF121, ZNF141, ZNF148, ZNF28, ZNF302, ZNF320, ZNF33B, ZNF419, ZNF480, ZNF511, ZNF524, ZNF544, ZNF582, ZNF639, ZNF681, ZNF714, ZNF761,
ZNF765, ZNF766, ZNF772, ZNF776, ZSCAN16, ZW10

Down-regulated or lower (835):
AAK1, ABCA3, ABCA7, ABCC5, ABL2, ACACA, ACD, ACKR2, ACP4, ACTG1, ACTR2, ACVR1, ADAM22, ADAM23, ADAMTS1, ADAMTSL5, ADCY1, ADGRB3, ADGRL2, ADGRV1, ADM, ADNP, AEBP2, AFF1, AGO1,
AGO2, AGO3, AIDA, AJAP1, AKAP11, AKAP13, AMOTL2, AMZ1, ANKHD1, ANKRD11, ANKRD12, ANKRD17, ANKRD18A, ANKRD33B, ANKRD36C, ANKRD50, ANKRD52, ANKS1B, ANP32B, AP2B1, APAF1, APLNR, ARC, ARHGAP26, ARHGAP35,
ARHGAP42, ARHGAP5, ARID1B, ARK2N, ARL10, ARL15, ARMCX4, ASAP1, ASH1L, ASIC1, ASPNAT, ASTL, ASTN2, ASXL2, ASXL3, ATF3, ATF7, ATIC, ATN1, ATP11A, ATP1A4, ATP2A2, ATP2A3, ATP6V0A1, ATP9A,
ATP9B, ATRNL1, ATRX, ATXN2, ATXN2L, AUTS2, AVPR1B, B3GNT5, B4GALNT1, B4GALT1, B4GALT5, BAG3, BANP, BAZ2A, BCL2L11, BCL9, BCORL1, BEND4, BEND7, BEST2, BICD1, BICRA, BLOC1S6, BMP8A, BRAF,
BRD2, BRD3, BRD4, BTG1, BTG2, BTNL8, C18orf54, C1D, C1orf226, C1QTNF5, C20orf96, C2CD3, CACNA1D, CACNA1G, CAMK4, CAMTA2, CASP2, CASTOR2, CBFA2T2, CBL, CBX5, CBX7, CCDC136, CCDC57, CCDC74B,
CCN2, CCNG2, CCNJL, CCNK, CCNL1, CCNYL1, CD160, CD68, CDC73, CDH19, CDHR5, CDK5RAP2, CDKN2B, CDON, CDPF1, CDS2, CELSR2, CELSR3, CEP295NL, CFAP92, CFB, CGNL1, CHAC1, CHST11, CIC,
CITED2, CKB, CLEC16A, CLK3, CMTM4, CNNM2, CNOT6, CNOT6L, CNTN1, CNTNAP3C, COBL, COCH, COL4A4, COL9A3, CPEB2, CREB3L2, CREBBP, CRTC3, CRYBA2, CSPP1, CTDNEP1, CTTNBP2, CXCR5, CXXC1, DAAM1,
DCBLD2, DCLK2, DDHD1, DDIT3, DDX18, DDX5, DDX6, DENND2B, DGKH, DIAPH1, DIRAS1, DLGAP4, DMPK, DNAJB1, DNAJB11, DNAJB4, DNAJB9, DNPEP, DOCK10, DOCK3, DOCK4, DOCK5, DRAM1, DRC1, DST,
DTNBP1, DUSP12, DUSP2, DUSP5, DUX4, DYNC1H1, EDC3, EFEMP2, EFNA5, EGFR, EGR1, EGR2, EGR3, EID3, EIF1, EIF5B, ELF3, ELF4, ELOVL7, EML5, EMX1, ENTPD2, ENTREP2, ENTREP3, EP400,
EPAS1, EPB41, EPB41L1, EPPK1, ERC1, ERVH48-1, ERVMER34-1, ESAM, ESRRB, ETV3, EVC, EXOC6B, EXOG, EYA4, FAIM2, FAM135A, FAM13B, FAM156A, FAM234B, FARP1, FBLN1, FBLN7, FBXO2, FBXO41, FCGBP,
FEM1C, FGD6, FHDC1, FHIP1A, FIGN, FKBP5, FLRT1, FLRT2, FMN1, FMNL3, FN3K, FOS, FOSB, FOSL1, FOSL2, FOXJ1, FOXO1, FOXP4, FRAS1, FTH1, FUS, FUT2, FUT9, GABBR1, GADD45B,
GALNT3, GARIN4, GARIN6, GASK1A, GATAD2B, GBP1, GIT2, GLB1L2, GLCCI1, GLI3, GNAO1, GNG14, GNG4, GOLGA6D, GOLGA6L2, GOLGA6L9, GOLGB1, GPAT2, GPC6, GPHN, GPR50, GPRC5C, GREB1L, GSDMA, GXYLT1,
GXYLT2, GYPE, H3-7, HDAC4, HEBP1, HECTD4, HEG1, HELZ2, HERC2, HERPUD1, HES4, HEXIM1, HIF1AN, HIPK1, HIPK2, HIVEP2, HLA-DMB, HMBOX1, HMGA2, HMGCS2, HNRNPA1, HNRNPA2B1, HNRNPA3, HNRNPD, HNRNPH3,
HOMER2, HOOK3, HOXC6, HS2ST1, HSPA1B, HSPA5, HSPA8, HTRA1, HUNK, HUWE1, HYCC2, HYPK, IDS, IER2, IFNAR1, IFNAR2, IFT54, IGF2BP3, IGFL4, IGFN1, IKZF4, INO80D, IPO8, IQSEC2, IQSEC3,
ITGB8, ITPR3, JADE3, JAG2, JAM3, JARID2, JMJD6, JUN, KANSL1, KANSL1L, KAT6B, KCNC3, KCNC4, KCNH8, KDM6A, KDM6B, KIAA0319, KIAA1328, KIAA1671, KIF1B, KIF26B, KITLG, KLF10, KLF2, KLF6,
KMT2A, KMT2B, KMT2C, KMT2D, KMT2E, KRTAP10-10, KSR2, LAG3, LAMA4, LAMA5, LAMP2, LCOR, LENG8, LHFPL3, LILRA6, LIN7A, LINGO3, LNPEP, LOC102724023, LONRF2, LPP, LRCH1, LRCH2, LRRC4, LRRC70,
LRRC8C, LRTOMT, LYST, MAB21L3, MACF1, MAFF, MAMLD1, MAP1LC3B, MAP3K10, MAP3K12, MAP3K4, MAP3K9, MAP7D2, MARCHF6, MAST2, MAT2A, MBD6, MBTPS2, MCL1, MCOLN3, MDM4, MED12L, MED13L, MEGF9, MELTF,
METAP1, METAP2, MGRN1, MICAL3, MIDN, MINK1, MKI67, MLXIP, MLXIPL, MMAB, MMP2, MNT, MOB3B, MORF4L1, MPRIP, MRTFB, MTCL2, MUC5AC, MUC5B, MUS81, MYADM, MYADML2, MYCBP2, MYH10, MYO5A,
MYO5C, MYO6, NBEA, NBPF10, NBPF14, NBPF19, NBPF20, NCF2, NCOA6, NCOA7, NCOR1, NCOR2, NEDD4, NETO2, NF1, NFAT5, NFATC2, NFE2L3, NFIB, NFKBIZ, NFYA, NID2, NIPBL, NKPD1, NLGN2,
NMNAT3, NOS1AP, NOTCH2NLB, NOTCH2NLC, NOVA1, NPEPPS, NPIPA2, NPIPB13, NPIPB4, NPIPB5, NPNT, NPTXR, NR1I2, NR3C1, NR4A1, NR4A2, NR4A3, NR6A1, NRCAM, NSD3, NTNG2, NUAK2, NUTM2G, OLFM3, ONECUT2,
OR4F17, PABIR2, PABPC1, PABPN1L, PACS1, PALS2, PATL1, PAX8, PBX3, PCBP1, PCBP2, PCDH1, PCDH10, PCDH11X, PCDHA12, PCGF2, PCGF5, PCNX2, PDE4A, PDS5B, PEAK1, PEG10, PER1, PGAM4, PGAP1,
PGRMC2, PHC1, PHF10, PHF21A, PHF6, PHLDA1, PHLPP2, PIK3C2B, PIK3CB, PIK3R3, PITPNB, PITPNM2, PLAGL2, PLBD2, PLCB4, PLEKHA7, PLEKHG2, PLEKHG5, PLGLB1, PLIN4, PLPPR3, PLXND1, PMAIP1, POGZ, POLE,
POLR2A, POM121C, POTEE, POTEF, POTEI, PPM1K, PPP1R12B, PPP1R15A, PPP1R1B, PPP2R2A, PPP2R2C, PPP3CA, PPTC7, PRDM11, PRDM2, PRKACB, PRKDC, PROS1, PRR36, PRRC2C, PSME4, PSTPIP1, PTCD1, PTCH1, PTGER3,
PTGS2, PTP4A1, PTPN12, PTPN14, PTPRD, PTPRS, PUM2, PXDN, PYCARD, PYHIN1, QRICH2, QSER1, RAB27A, RAB3B, RAB3IP, RAPGEF2, RAPGEF5, RAPH1, RBBP6, RBM15, RBM41, RBMS2, RBPMS2, RDH10, REC8,
REL, RERE, RFX1, RFX6, RFX7, RHBDL3, RHOB, RIC8B, RILPL1, RIMS2, RIMS4, RIPOR1, RMI1, RNASEH2A, RND3, RNF144A, RNF157, RNF213, RPAP2, RPL36A-HNRNPH2, RRAGC, RSRC2, RUBCN, RXFP4, SAMD12,
SAMD5, SATB2, SBK1, SCN1B, SCRT1, SEC14L1, SEC63, SECISBP2L, SEMA3D, SEMA3F, SEPTIN3, SERTAD2, SESN3, SETBP1, SETD1B, SETD2, SETD5, SFT2D2, SGCB, SHOC2, SKI, SLC10A1, SLC15A3, SLC20A2, SLC25A21,
SLC25A25, SLC36A1, SLC36A4, SLC38A1, SLC38A2, SLC44A1, SLC4A5, SLC5A3, SLC6A12, SLC6A4, SLCO4C1, SLFN12L, SMG1, SMG7, SMIM33, SMIM44, SMNDC1, SNED1, SNRNP200, SNX32, SOBP, SOCS3, SON, SORBS2, SPATA31G1,
SPATS2, SPCS2, SPEM1, SPPL3, SPRY2, SPTB, SRCAP, SREK1, SRF, SRGAP1, SRGAP2, SRGAP2C, SRRM2, SSH1, STK4, STOX2, STX16, STXBP1, SUFU, SUGT1, SULF2, SULT1B1, SUSD6, SUZ12, SVIL,
SYNC, SYNGAP1, SYNJ1, SYT2, TAB2, TACR2, TAF1, TAF15, TAF4, TANC2, TAPBPL, TAS2R8, TBC1D10C, TBC1D8B, TBC1D9, TBCEL-TECTA, TBL1X, TCF7, TEAD1, TET3, TEX53, TGFBI, TGOLN2, THBS4, TICRR,
TIRAP, TLK1, TMEM170B, TMEM59L, TMEM8B, TMOD1, TMOD2, TMTC2, TNKS, TNKS2, TNRC6A, TOB2, TOMT, TOP1, TP53INP2, TPM1, TPM4, TPTEP2-CSNK1E, TRA2A, TRA2B, TRAF3IP3, TRANK1, TRIB1, TRIO, TRRAP,
TSLIG3B, TSPAN5, TSPYL2, TTBK2, TTC6, TUBB4A, TUBGCP4, TULP4, TUNAR, TYMS, U2AF1, UBALD1, UBC, UBE2K, UBN2, UBQLN2, UBR4, UBXN7, UCP2, UNC13A, UQCC6, USB1, USP13, USP14, USP34,
USP48, UVSSA, VCX3B, VMP1, VPS13A, VPS13B, VPS13C, VPS26A, VPS53, VWA3A, WASF3, WFDC2, WHRN, WIPF1, WNK1, WNK2, WNT11, WNT5A, WTIP, WWP1, YAP1, YLPM1, YY2, ZBED3, ZBED6,
ZBTB46, ZBTB8B, ZC3H12C, ZCCHC14, ZDHHC11, ZEB1, ZFAND3, ZFC3H1, ZFHX2, ZFHX3, ZFP36, ZFP36L1, ZHX3, ZKSCAN8, ZMAT3, ZMYM4, ZNF280B, ZNF318, ZNF34, ZNF445, ZNF507, ZNF548, ZNF611, ZNF618, ZNF664,
ZNF70, ZNF703, ZNF705G, ZNF721, ZNF81, ZNF827, ZNF852, ZNF91, ZNFX1, ZSWIM6
